Gene set: CRCGN015_MCF10A.WT.HP_24H:P11
Species: Homo sapiens
Database: Harmonizome dataset Carcinogenome Chemical Perturbation Carcinogenicity Signatures
Description: megestrol 33.21 um perturbation at 24 h in MCF10A.WT.HP (Carcinogenome)
Set type: small molecule perturbation
Association: gene-small molecule perturbation associations by differential expression of gene following small molecule perturbation
Measurement: gene expression by L1000 assay

Increased expression (29):
MLLT11, SYNGAP1, FHL2, ST6GALNAC2, RAB11FIP2, EDEM1, SERPINE1, COL4A1, CALU, INSIG1, FKBP14, TCFL5, MAPK9, EXOSC10, GFPT1, CENPE, TPD52L2, LPGAT1, MNAT1, WDR11, SMAD3, DUSP4, GLB1, C2CD2, CAPRIN2,
SLC35F2, LRP10, IER3, TVP23B

Decreased expression (53):
RGS2, POLR2I, NPDC1, ADRB2, LDHD, ARFIP2, S100A8, NSDHL, HRAS, BPHL, CD320, G3BP1, KRT14, PRR15L, METRN, PKP3, ZDHHC11B, DUS4L, CCDC85B, COG7, HEATR1, HLX, CREG1, CAPN1, NFKBIA,
DNAJA3, HERC6, ZNF669, ARF5, ARL2, ZNF394, RALGDS, RPP40, MTERF3, DNAJB1, IRF7, MTCH2, PUS7, ZNF14, H2AC25, MUC1, KRT5, TDP2, HSPB1, ADAM15, MEPCE, EIF5, GADD45B, KRABD4, SLC8B1,
REXO2, POLR2J3, SMARCD2
